Organism: Homo sapiens
Source: Enrichr library L1000 Kinase and GPCR Perturbations
Set type: genes differentially expressed after knockdown, knockout, mutation or overexpression of the named gene
Resource: https://clue.io/

Up-regulated or higher (300):
ABCA2, ABCA5, ABCC8, ABHD6, ACSBG1, ADAM3A, ADAM5, ADAMTS20, ADGRL3, ADORA2B, ADRA1A, ADTRP, AFAP1, AFDN, AFF3, AGBL3, AGPAT4, AHDC1, AHSG, ALOX15B, ANGEL2, ANP32A-IT1, ANP32CP, APAF1, APEH,
APOC2, ARL15, ASB8, ATF7IP, ATP4A, B4GALT6, BACE2, BAG3, BBS7, BCL2, BCL7A, BNIP2, BRINP1, C2orf68, C8A, C8G, CALCB, CAMK1G, CATSPERG, CCDC144A, CCDC177, CD58, CDC42, CDY1, CHD4,
CHRND, CLCA3P, CLEC4A, CLEC4M, CNOT4, COL4A4, CPEB3, CRYAA, CYP2D6, DALRD3, DELE1, DESI1, DGKB, DHCR7, DIAPH3, DLGAP2, DOP1B, DRICH1, DUSP21, EDC3, EFCAB11, ELOA2, ENTPD4, ERCC4, ESS2,
FAM135A, FAM182A, FAM20B, FARP2, FASN, FASTKD2, FCF1, FHL5, FKBP8, FLJ22184, FOXI1, FRMPD4, FSHR, FUT8, GABBR2, GALR1, GALR2, GFRA2, GFRA3, GIT2, GLRA3, GNG3, GNRH1, GOLGA6A, GPR27,
GPR37L1, GPR85, GRIN2A, GRM5, HECW1, HERC4, HESX1, HOXA3, HR44, HRK, HSD17B6, HSD3B2, HTR1B, IFNA8, IFT54, IKZF1, IL6R, INHBE, KCNA6, KCND3, KCNG1, KCNJ10, KCNS1, KCNV1, KDELR1,
KIF5C, KIZ, KLF8, KLHDC2, KLRG1, KRAS, KRT4, KRTAP4-7, KRTAP9-9, L2HGDH, LGSN, LHCGR, LINC01587, LOC100093698, LOC100130331, LOC100131298, LOC100507164, LOC51145, LPAR1, LPAR3, LPAR4, LRRTM4, MACF1, MAGEB3, MAGIX,
MASP2, MAZ, MC2R, MCF2, MCF2L2, MCRS1, MGC13053, MGMT, MLLT1, MLNR, MN1, MSH4, MSMB, MTMR7, MYB, NCAM2, NCKIPSD, NCSTN, NEUROD6, NF2, NKX3-1, NLGN4X, NMBR, NPC1L1, NPY6RP,
NR2C1, NR4A2, NRIP2, NYX, OR10H2, OR1A1, OR1A2, OR2F2, OR7E87P, P4HTM, PA2G4, PAH, PAPOLB, PCDHGA1, PDE6C, PDPR, PEX16, PHAF1, PHC3, PIERCE1, PIN4, PITPNM3, PKD1L1-AS1, PKN2, PLA2R1,
PMS2P4, POLD2, PPP2R5D, PPP5C, PRB4, PRKAA1, PRMT8, PSMD5, PURG, RAB28, RAB9BP1, RAD52, RALGAPA1, RBM26, RBMY2FP, RERGL, RFPL1, RFX1, RGS7, RNASEH2B, RNF208, RNF41, RPH3A, RPL17, RPS2P45,
RPUSD2, SCARB1, SCN2A, SCN9A, SEMA3B, SERPIND1, SHH, SLC6A11, SNAP25, SORCS3, SOS2, SOX21, SPAM1, SRP54, SRSF8, SSTR4, STX18, SULT2A1, SUSD5, SYCE1L, SYCP1, TADA3, TBX10, TBXA2R, TCF12,
TESPA1, TEX12, TEX14, TEX15, TH, THRAP3, THTPA, TIAM2, TLE5, TMEM156, TMEM259, TMEM267, TMEM53, TNFRSF10D, TNFSF18, TNNI3K, TP63, TPO, TRAF3IP2, TRIM5, TRIP6, TRMT44, TRMT9B, TRPC4, TRPC5,
TSSK2, TTC12, TTC4, TTTY15, TUBA1C, TULP2, UNC5C, USP29, USP49, USPL1, UTS2, VENTXP1, VHL, WDR62, XAB2, YTHDC1, ZFY, ZNF287, ZNF334, ZNF355P, ZNF674, ZNF770, ZNF80, ZNF839, ZSWIM1

Down-regulated or lower (300):
AAGAB, ABCA8, ACAD10, ACTR2, ADAM20, AK1, AMPD3, ANKRD36BP2, AP3S2, ARAP3, ASAP1-IT1, ASB13, ASIC4, ASPA, ATAD2B, ATF7, ATMIN, ATP13A2, ATP1B3, ATP2B3, ATP6V0B, BCAR3, BECN1, BET1L, BFSP2,
BICDL1, BLTP1, BLVRB, C14ORF56, C6orf47, CAMKK2, CAPN7, CCDC93, CCNF, CD14, CD27, CDK3, CFAP410, CHST11, CHST15, CLK4, CLTB, CLTC, COMMD9, COPB2, COQ2, COX11, COX7A1, CRBN, CREB5,
CRELD1, CRYBB2P1, CRYGD, CT62, CTTN, CYP2U1, CYTH3, DAG1, DENND4C, DLEU1, DLG4, DLX6, DOHH, DOK3, DPM2, DSP, DYNC2LI1, DYRK1A, E2F1, ECM2, EEF1A1, EFCAB6, EIF4EBP2, EML3, EMSY,
ENTR1, EPCAM, EPHB2, ERCC3, ERCC5, ERVMER34-1, ESPN, F3, FAM66D, FAM89B, FAM8A1, FCMR, FKBPL, FLCN, FN1, FOXC2, FOXL1, FOXP3, FRS3, FUZ, GABRA6, GATA2, GCNT2, GHR, GLE1,
GOSR1, GPD2, GPR87, GPX5, HFE, HIF1A, HIF1AN, HLA-DRB6, HMGXB3, HOXB3, HOXC5, HROB, IGHG1, IGLL1, IL36R, IL5RA, INSIG2, INSL6, INTS15, IQSEC1, IST1, ITGB5, ITSN2, JRK, KALRN,
KANK1, KCNK7, KRT19P2, KRT8, KRT83, LARS1, LDB1, LRP8, LRRC8E, LTN1, LYPD3, MAGEB4, MAN1A2, MAPK11, MDFI, MED14, MRM1, MRPS12, MRPS16, MTDH, MTSS1, MVP, MYL4, MYNN, MYOD1,
NAGLU, NBR1, NCAPG2, NCK1, NDUFA2, NDUFAF5, NEU2, NOL6, NOX3, NPY2R, NRF1, NSFL1C, NUMB, NUP214, OR52A1, OR7C2, OSBPL10, OVOL2, PAPOLA, PCDHGB5, PDCD1LG2, PEA15, PFKFB2, PHF2, PHLDB1,
PI4K2A, PKDREJ, PLAAT2, PLEK2, PLXNA2, PMCHL1, POLR1E, POLR1G, POLR2F, PPARG, PPIP5K1, PPP3CB, PRR16, PSD, PSEN2, PSMC5, PUF60, PVR, PYHIN1, RAB27B, RABIF, RANBP10, RASA1, RASA3, RBBP9,
RBM17, RBM34, RBM6, RCE1, RECQL4, RECQL5, REEP5, RERE, RETREG3, RGL2, RGR, RGS9, RNF13, RNF8, RNFT1, ROS1, RPL13A, RPL23A, RPL32, RPL41, RPL7A, RPLP0, RPP38, RPS10, RPS12,
RPS13, RPS15A, RPS18, RPS23, RPS24, RPS6, RTEL1, S100A13, SAA3P, SAP30L, SCNN1D, SEPTIN4, SEPTIN7, SH3GLB1, SLC19A2, SLC22A14, SLC22A8, SLC34A1, SLC35E2A, SLC37A4, SLC6A6, SLC6A7, SLCO5A1, SMAD5, SP140,
SPDL1, SPTB, SRSF5, SS18L1, STAT3, STK16, SUCO, SUMO1, TAOK2, TBL1Y, TBX3, TCEAL1, TCL6, TGFBRAP1, THRA, TJP2, TM7SF3, TMCC2, TMEM230, TMEM50A, TP53I3, TRIB1, TRIM3, TRIM37, TSC22D2,
TSFM, TTPA, TVP23B, UBA1, UNC119, UPK1B, USP1, USP53, UTP18, VDR, VPS13B, WDR55, WEE1, WHRN, WNT8B, ZBTB38, ZBTB5, ZC3H14, ZDHHC8BP, ZFHX2, ZFTA, ZNF142, ZNF639, ZSWIM8, ZWINT

Set: TAAR6 knockdown 96h HEPG2
